Organism: Mus musculus
Source: Enrichr library Aging Perturbations from GEO
Set type: genes differentially expressed between older and younger samples
Resource: http://www.ncbi.nlm.nih.gov/geo/

Up-regulated or higher (378):
2610042L04Rik, 6430706D22Rik, A1cf, Abcc9, Acly, Actb, Actg1, Adam11, Adck1, Adgra3, Ak4, Aktip, Alcam, Alyref, Ambp, Amy1, Amy2a5, Ang, Anp32a, Anxa1, Apbb1ip, Apcs, Apoa4, Arl14ep, Atp11a,
Atxn2, Avpr1a, AW112010, Azgp1, Bag3, BC094435, Bdnf, Bmp10, Bmp5, Bpgm, Btg1, C1qa, C1qb, C4a, C4bp, Ca8, Ccl2, Ccn1, Ccn2, Cd302, Cd53, Cd5l, Cd63, Cd72, Cd74,
Cd9, Cdc50b, Celsr1, Ces1d, Cfi, Cip2a, Cirbp, Cldn1, Cldn3, Clic1, Clip4, Clk1, Clk4, Clvs1, Cnn2, Cnn3, Cog6, Cphx1, Crip1, Crym, Csad, Csrp1, Cstf2t, Ctla2a, Ctsc,
Ctss, Ctsz, Cxadr, Cxcl1, Cxcl10, Cxcl12, Cxcl2, Cyp26a1, Cyp2b9, Cyp3a13, Cyp3a25, Dcn, Ddit3, Ddx17, Ddx5, Degs1, Dhcr7, Dhrs7, Dhx36, Dido1, Dmwd, Dnaaf10, Dnajb1, Dock7, Dsc2,
Dusp6, Eepd1, Efna1, Egr1, Elovl6, Elp2, Enpp1, Ext1, F13b, Fam76b, Fasn, Fbxl5, Fdft1, Fgb, Fos, Fpgs, G0s2, G6pc1, Gadd45a, Gas1, Gem, Ggnbp2, Gjb2, Glo1, Gm10845,
GM19286, Gm4354, Gm7592, Gm7609, Gmfb, Gna14, Gngt2, Golim4, Gpam, Gpd2, Gpx3, Gsn, Gtf3c2, H1f0, H1f2, H2-Aa, H2-Ab1, H2-Ea, H2-K2, H2-L, H2-Q8, H2-T22, H3f3b, Hba-a1, Hbb-b2,
Hc, Hdac5, Hmgcr, Hmgcs1, Hnrnpd, Hnrnpr, Hp, Hpx, Hsd17b7, Hspa1a, Htatip2, Icam1, Id2, Idi1, Ifi27, Ifi27l2a, Ifi47, Ifih1, Ifitm3, Ifnar2, Ighg1, Ighg2b, Ighm, Ighv1-54, Ighv1-74,
Ighv10-3, Igk, Igk-V1, Igk-V28, Igkc, Igkv12-46, Igkv4-55, Igkv4-58, Igkv4-59, Igkv4-68, Igkv4-70, Igkv4-71, Igkv4-72, Igkv4-74, Igkv4-91, Igkv6-15, Igkv6-23, Ik, Il13ra1, Il1b, Iqgap2, Irf1, Irf5, Itih3, Itih4,
Jade1, Jchain, Junb, Kctd12, Kdm3a, Kif1c, Klf3, Klf6, Klhdc2, Klkb1, Kras, Krt18, Lap3, Lcn2, Ldlr, Lgals1, Lgals3, Lgalsl, Lgmn, Lilrb4b, Lims1, Litaf, Lmo7, LOC100045292, LOC100046359,
LOC100504882, LOC100505009, LOC544903, LOC634594, LOC674800, Lrg1, Lss, Ly6a, Ly6e, Lyz2, Man2a1, Med10, Meg3, Mia2, Mid1ip1, Mios, Mrfap1, Ms4a4d, Ms4a6c, Msmo1, Mtif2, Myo10, Nmi, Nab2, Nae1,
Nat1, Nde1, Nek6, Nfe2l2, Nfkbiz, Nfyb, Nit2, Noct, Nr0b2, Nr1d2, Hrg, Nsdhl, Ntan1, Nudt9, Ogt, Orm1, Orm2, Otud6b, P2rx4, Parp2, Pdk4, Peli1, Phldb2, Pla2g6, Plpp3,
Pls3, Plscr1, Plscr2, Pltp, Pnrc2, Pou2f1, Ppara, Ppfibp2, Prkab1, Prkar1a, Prkd3, Prnp, Pros1, Prox1, Prss23, Psmb8, Pter, Ptpn1, Raet1a, Rbm25, Rbm3, Rbp1, Rhou, Rhpn2, Rin2,
Ripor2, Rnase4, Rnd2, Rrbp1, Rreb1, Rrp1, Rsrc2, Rsrp1, S100a11, S100a8, Saa2, Saa3, Sc5d, Sdhaf1, Serpina12, Spic, Sf3b1, Sfxn1, Sgip1, Sgk1, Shroom3, Siah2, Ska2, Slc10a2, Nat2,
Slc3a1, Slc4a4, Smad6, Smoc2, Socs3, Spata13, Sqle, Srebf1, Sri, Srsf11, Srsf5, Ssb, Surf6, Tagln, Tank, Tbc1d24, Tbx3, Tcf4, Tdp2, Tekt2, Tgif1, Thbs1, Tk2, Tm7sf3, Tmem150a,
Tmem176a, Tmem176b, Tmem71, Tmsb4x, Tnfaip2, Tnfrsf19, Tnrc6a, Tpm4, Tsc22d1, Ttr, Twf1, Tyrobp, Ubc, Ube2e1, Wfdc2, Wfdc21, Wls, Wtap, Wwc1, Xlr3b, Xlr4a, Zbtb20, Zfand5, Zfp281, Zfp51,
Zfp53, Zfp600, Zfp982

Down-regulated or lower (222):
6820431F20Rik, AA415014, AA517631, AA517650, Aadat, Abcc3, Abhd5, Acaa1b, Acads, Acot1, AI314034, Alas1, Amd2, Ap3m1, Apoa5, Apobec1, Arl6ip1, Asic5, Atp6v0e2, B4galt1, Bach2os, Bfsp1, Bnip3, C81600, Ca14,
Casc3, Cavin2, Cbfb, Cbx7, Cdkn1a, Cebpa, Cebpb, Cebpd, Cenpa, Cfap68, Chordc1, Cish, Clgn, Clip2, Cmtr2, Col9a2, Cryga, Cyp1a2, Cyp2a5, Cyp2b10, Cyp3a11, Cyp3a16, Cyp4a10, Cyp4a12b, Cyp4a14,
Cyp4a32, Cyp7a1, Cyp8b1, D9Ertd306e, Dct, Dmrtb1, Dnajb9, Dnase1l2, Dusp1, E2f3, E2f8, Efnb2, Errfi1, Etfbkmt, Fam3b, Fastkd5, Fignl1, Fkbp5, Foxa1, Foxa2, Foxa3, Fv1, Fzd7, Gadd45g, Gale,
Gcdh, Rgs16, Gdpd5, Gli1, GM2717, Gnl3, Gnpda1, Gstm2, Gstt2, Gtpbp4, H1f8, H2-Q5, H3c7, Haus3, Haus5, Herpud1, Hivep1, Hmga2, Hmgcs2, Hoxb8, Hoxd10, Hoxd12, Hsd17b10, Hspa1b, Hsph1,
Hycc2, Idh3b, Il1r1, Irf4, Ivns1abp, Kdelr3, Keg1, Klf10, Klf9, Klk1b21, Kmt5a, Larp4b, Lect2, Lhpp, Lifr, Lpin1, Mad2l1, Mad2l1bp, Mafb, Map3k5, Gck, Mapre3, Mbd1, Mbd4, Mcm10,
Mgat3, Mgst2, Mif, Misfadt, Mknk2, Mogat2, Mt1, Mucl1, Mycl, Ndufb3, Nhp2, Nme6, Nnt, Myc, Nop58, Nudc, Oat, Oaz3, Odc1, Onecut1, Oser1, Pcdha9, Pck1, Pcnt, Pfkfb1,
Pfkfb2, Pfkfb3, Pgap2, Pgs1, Phaf1, Phka1, Piga, Pign, Pik3r1, Pim3, Pin1, Postn, Ppan, Ppp2r3c, Pprc1, Pptc7, Prol1, Ptch1, Ptms, Ptpn5, Rab3b, Rapgef4, Rcan1, Retreg1, Retsat,
Rhag, Rhox6, Rnf112, Rpl31-ps1, Rpl32, Rrs1, S100a16, Scin, Shmt2, Slc25a25, Slc39a4, Slc5a6, Smc2, Snap25, Snhg1, Snora7a, Socs1, Socs2, Sparcl1, St3gal5, St8sia3, Sult5a1, Susd6, Me1, Tktl1,
Tle1, Tlr7, Tob1, Tpst2, Trav6-2, Trp53inp2, Tsr1, Tuft1, Tymp, Uevld, Upp2, Usp2, Vip, Vmn2r89, Wdr45b, Xbp1, Zbtb16, Zfp105, Zfp36l2, Zfp746, Zfp960, Zswim1

Set: Mouse liver 6 months vs 26 months GSE20425 aging:365
Study: GSE20425
